CPC006 SW620 6H-mst- 312-11.1
Homo sapiens, Enrichr library LINCS L1000 Chem Pert

Set type: genes differentially expressed after treatment with a drug or compound
Resource: https://clue.io/

Up-regulated or higher (118):
POLR1HASP JPT2 C1QB HBB STUM ZPBP IFT122 BIRC2 PCDH7 TCF12 CASKIN2 FGA EN1 ATP2B1 ARPC2 ARSD CCL4 AQP1 ARHGAP35 SH3BP5 ADH5 LEPR FAM149B1 ZNRF4 CETN1
EYA2 CYP2R1 LAMB4 LRRC14 ACSBG1 PDGFRL CDC14B CARMIL1 EPS8L1 OGT ZSCAN12 TNFAIP8 AKR1B1 IL22RA1 PRR16 TSPAN6 ENPP1 BBIP1 TLE6 APMAP COPZ1 BBX CCR1 CCNC BEX4
C1QA INPP5K AASS DDB2 ASMT HEATR1 APOC4 ZWINT AP1S1 PNMA2 ANKRA2 RAD51C AP1M2 ZP2 CD80 GTF2H3 ARMH3 KCNJ12 LETM1 EHD1 ERAL1 PRDM9 BAP1 ZNF93 ZNHIT2
NKAPD1 DCAF11 ZWILCH UBE2C ZNF84 CIAPIN1 HLA-DRA CDC40 SMC1A PNOC CCHCR1 MAP4K5 TLCD3A CCDC106 CORIN CEP83 GOLGA1 MYO1F WASHC3 ATP1B1 FOXM1 ELAC2 ZYX CHML ACTL7A
ADIPOR1 ZNHIT1 ZNF839 CEP72 RRP1B HS6ST1 KATNA1 DNAI2 ZNF83 ASXL2 SASH3 DOCK6 ARHGAP33 ACTG1 ZRSR2 AKT1 RBKS AKAP13

Down-regulated or lower (65):
- AGL (amylo-alpha-1,6-glucosidase and 4-alpha-glucanotransferase)
- AMOT (angiomotin)
- AMT (aminomethyltransferase)
- AMZ2 (archaelysin family metallopeptidase 2)
- ANAPC5 (anaphase promoting complex subunit 5)
- APEH (acylaminoacyl-peptide hydrolase)
- ARMC8 (armadillo repeat containing 8)
- ASPH (aspartate beta-hydroxylase)
- ATN1 (atrophin 1)
- ATP6V1D (ATPase H+ transporting V1 subunit D)
- BAD (BCL2 associated agonist of cell death)
- BATF (basic leucine zipper ATF-like transcription factor)
- C2CD2 (C2 calcium dependent domain containing 2)
- CALD1 (caldesmon 1)
- CALHM2 (calcium homeostasis modulator family member 2)
- CAPNS1 (calpain small subunit 1)
- CAPRIN1 (cell cycle associated protein 1)
- CCL5 (C-C motif chemokine ligand 5)
- CD86 (CD86 molecule)
- CDK10 (cyclin dependent kinase 10)
- CDK16 (cyclin dependent kinase 16)
- CDKL5 (cyclin dependent kinase like 5)
- CEP104 (centrosomal protein 104)
- CTTN (cortactin)
- DAXX (death domain associated protein)
- DCAF8 (DDB1 and CUL4 associated factor 8)
- DCUN1D4 (defective in cullin neddylation 1 domain containing 4)
- DDX19A (DEAD-box helicase 19A)
- DKC1 (dyskerin pseudouridine synthase 1)
- DNAJB6 (DnaJ heat shock protein family (Hsp40) member B6)
- DSG2 (desmoglein 2)
- DSN1 (DSN1 component of MIS12 kinetochore complex)
- EGFR (epidermal growth factor receptor)
- ETF1 (eukaryotic translation termination factor 1)
- FOXN1 (forkhead box N1)
- FUBP1 (far upstream element binding protein 1)
- GFI1B (growth factor independent 1B transcriptional repressor)
- GINS3 (GINS complex subunit 3)
- GPATCH3 (G-patch domain containing 3)
- GRIN1 (glutamate ionotropic receptor NMDA type subunit 1)
- GRK3 (G protein-coupled receptor kinase 3)
- HSPH1 (heat shock protein family H (Hsp110) member 1)
- IFNA2 (interferon alpha 2)
- INPP4B (inositol polyphosphate-4-phosphatase type II B)
- MELK (maternal embryonic leucine zipper kinase)
- MKNK1 (MAPK interacting serine/threonine kinase 1)
- MYL9 (myosin light chain 9)
- NPHS1 (NPHS1 adhesion molecule, nephrin)
- NPHS2 (NPHS2 stomatin family member, podocin)
- NRG1 (neuregulin 1)
- NUP188 (nucleoporin 188)
- NUP93 (nucleoporin 93)
- OXCT1 (3-oxoacid CoA-transferase 1)
- PRKACA (protein kinase cAMP-activated catalytic subunit alpha)
- PSME2 (proteasome activator subunit 2)
- RASA1 (RAS p21 protein activator 1)
- RPIA (ribose 5-phosphate isomerase A)
- SMARCD2 (SWI/SNF related BAF chromatin remodeling complex subunit D2)
- STAT5B (signal transducer and activator of transcription 5B)
- TFDP1 (transcription factor Dp-1)
- TIMM17B (translocase of inner mitochondrial membrane 17B)
- TMEM158 (transmembrane protein 158)
- TSPAN4 (tetraspanin 4)
- WASF3 (WASP family member 3)
- ZC2HC1C (zinc finger C2HC-type containing 1C)
